# VE-821

Organism: Homo sapiens
Source: Enrichr library LINCS L1000 Chem Pert Consensus Sigs
Set type: genes differentially expressed after treatment with a drug or compound
Resource: https://maayanlab.cloud/sigcom-lincs/#/Download

Up-regulated or higher (240):
ACSL1, ACSL5, ADAMTS3, ADGRE5, ADGRF5, AK1, ALDH3A2, ANKRD10, ANOS1, ANXA3, AP1S1, APMAP, ARG2, ARPP19, ASNS, ATF1, ATP8A1, AZGP1, BANK1, BCL2L1, BRIX1, BTBD3, C1QA, C1QB, C1S,
CA3, CCDC86, CCL19, CCL8, CCN3, CCT5, CD164, CD320, CD81, CDKN2A, CEACAM1, CEACAM6, CENPX, CHGB, CHI3L1, CHST2, CLGN, CPM, CRCT1, CRY1, CST3, CTSA, CTSZ, CXCL10, CXCL11,
CXCL13, CXCL14, CXCL9, CYB5A, DBF4, DBI, DCLK1, DDA1, DDX39A, DHCR7, DLC1, DLD, DNAJA3, DPM3, DUS1L, DUSP5, ELP1, ELP5, ENPP2, FABP5, FADS2, FAM3C, FASTKD3, FDPS, FIS1,
FOSL1, FXYD3, GABRE, GBP1, GCH1, GLRX3, GNPDA1, GRB14, GRWD1, GSAP, GSTA4, GSTP1, GTF2A2, GZMA, HLA-C, HLA-DQB2, HLA-F, HLA-G, HMGCS1, HOPX, HOXB2, HOXB6, HPGD, IDH3A, IDI1,
IFI30, IFRD2, IL32, IMP3, INSIG1, IRF8, ISCU, ISL1, ITGAE, KAZN, KCNK3, KLHL41, KRT16, KRT6A, LAP3, LGALS3BP, LGALS8, LMO3, LRFN4, LSS, LTF, LUM, LY6E, MAGOH, MAOA,
MDM2, MEOX2, METTL8, MICU2, MMP1, MMP7, MMP9, MPDU1, MPPED2, MRPL12, MRPL19, MRPL34, MRPL9, MRPS12, MSMO1, MSX1, MTCL1, MTRR, NAMPT, NARS2, NDUFAF4, NDUFS6, NEFH, NEFM, NELL2,
NES, NFATC3, NIP7, NOP10, NPY, NUPR1, NXT1, OLFML3, P2RY14, PCNA, PEMT, PHACTR2, PLAAT3, PLTP, POLE2, PON2, POP4, PRDX2, PRELID3B, PROCR, PRSS8, PSMD8, PTGER3, PTGES, PTH2R,
PTS, RAB38, RAB5IF, RAP1GAP, RARRES2, REEP1, RETREG1, RHOD, RND3, RNF6, RPIA, RPL10, RUFY3, S100A4, S100P, SCAF4, SCML1, SDHAF3, SELENBP1, SERPING1, SFN, SFTPB, SFTPD, SHOX2, SIAH2,
SLC1A3, SLC7A1, SLC7A5, SLCO4A1, SLIT2, SLPI, SNRPB, SOCS1, SPINK5, SPRY2, STAT6, STK26, STMN2, SUB1, SUV39H1, TAX1BP3, TCTA, TFAP2A, TIMM13, TIMM17B, TIMM8B, TIMP1, TMEM126B, TMEM147, TMEM158,
TMEM165, TMEM176B, TMEM267, TMSB15A, TNNC1, TSPAN13, TSPAN6, TXNDC9, UGCG, UQCC1, UQCRFS1, VPREB3, WASHC4, WTAP, YIF1A

Down-regulated or lower (248):
SH3BP5, SH3TC1, GLIPR1, GRB7, CARMIL1, FGF1, THBS2, COG7, PTGS2, ITM2A, CFD, SERPINA1, RCBTB2, PPBP, CD4, APOC2, SLC11A1, KIF2C, ACKR3, COL11A1, MYH11, PHF20, AQP1, NAP1L1, SCNN1A,
ASGR2, ETNPPL, KCNK1, SULF1, TOB1, CD300A, EIF3D, ASCL1, MYLK, DIAPH2, LMOD1, NDRG1, MYB, ITGAV, ADD3, CAST, THBS1, SPOCK1, DEFB1, ISYNA1, JAG1, MAGEA3, P4HA1, METRN, TUBB2A,
ERBB4, BMP6, IFI6, BPHL, HTRA1, MYRF, GNA13, CDH1, MED13L, ADGRG6, CYBB, EEF1D, TREM1, TPM2, AMBP, GPRC5B, AFP, PFKFB3, SHB, FGFR3, AGR2, NR2F1, IKZF1, GPX2, FAM171A1,
INSR, PER2, TRPS1, HMGCS2, IGF2BP3, PRAME, DEPTOR, YWHAZ, IDH2, LY75, SPARC, DKK3, RNASE6, PABPC4, UPK1B, IVNS1ABP, LRRFIP1, FXR1, VCAN, ERP44, ID3, SYNM, OGA, PITPNC1, RAB11FIP1,
MAL, CD86, FKBP5, PODXL, EIF3E, MARCKS, TBC1D31, TRIB2, NTRK2, IKBKE, INAVA, AHSG, TFF1, KCNJ16, COL5A2, DNAJB4, LTBP2, KCTD12, ADM, WNK1, ACTA2, ITGB3, SPRR3, AK4, ALDOA,
SH3BGRL, AZIN1, BHLHE41, PTHLH, COL9A2, ALDOB, SORL1, CX3CR1, EIF5A, S100A7, IGFBP5, KYNU, SERPINA3, DAAM1, PF4, COL18A1, CELSR2, FYB1, STC1, CNN1, LEFTY1, GRAMD1C, SLC1A1, COPS7A, ARHGAP26,
ALB, A1CF, GMPS, PCDH9, NRGN, BRD2, APOA2, PROM1, FCGBP, PRKCQ, LBH, HEY1, MYH10, IFI16, CAMK2N1, ANXA1, CHST1, RTN3, HSPA6, CHL1, SARAF, RIPK4, LTBP1, PJA2, CALB1,
NEDD9, DHRS2, CDKN1B, GNAI1, PABPC3, OXTR, VNN1, EIF3H, COL4A6, IL7R, TF, DLK1, PLEKHB1, NLRP2, FST, NGRN, FAM107A, TNNT1, FN1, SELL, BAMBI, KDM3A, LCN2, KLK6, ADAM28,
BLNK, SMARCC1, MCAM, PXMP2, FOXC1, AKT3, EPHB2, HEPH, ACTG2, LOXL2, ROBO1, NEBL, IK, ALCAM, PPP1R3C, ITGA5, CDH2, ZNF467, CHD7, ZNF395, TXNIP, DPYSL3, PLCB1, MXI1, LTBP3,
EVI2A, IL6R, SLC7A7, GOLT1B, MLF1, TLR4, CPS1, UGDH, NACC2, DHRS9, PEG3, MN1, MMP12, ID4, PADI2, FBP1, UQCRB, UBR5, C5AR1, AMIGO2, RGS4, WWTR1, ZNF217
